Gene set: MAP3K19
Species: Homo sapiens
Database: Harmonizome dataset LINCS L1000 CMAP CRISPR Knockout Consensus Signatures
Description: mitogen-activated protein kinase kinase kinase 19 (NCBI Entrez Gene Database, 80122)
Link: https://ncbi.nlm.nih.gov/gene/80122
Set type: gene perturbation
Association: gene-gene associations by differential expression of gene A following perturbation of gene B
Measurement: gene expression by L1000 assay

Increased expression (250):
CA2, LTF, CCP110, MAP7, THBS2, TUBB2A, KRT19, ATF3, IFI27, IFI6, CFB, TUBB2B, GATM, DNAJC12, BEX1, PRKAR2B, PLIN2, CXCL8, ADM, HSPA1A, SLC25A46, KLF2, STC1, IFIT1, LEF1,
BEX4, IRF7, LGALS3BP, AGT, EEF1A2, SCGB1D2, CX3CR1, HTATIP2, GJA1, SPINK2, SERPINI1, ISG20, EGR1, SCGB2A2, KLF4, LIMCH1, MYRF, DNAJC6, PIP, KLF6, DCN, TNFAIP3, MID1IP1, CLDN7, AZGP1,
CD36, CACNA1A, CHGB, NID2, TFF1, RHOB, TFPI2, PLAAT3, COL11A1, NTRK2, MEN1, CRABP1, EFHD1, TCTA, CHAC1, HLA-F, EIF5A, TENT5A, AKAP12, ADAMTS1, S100A8, MAL, CDC42, CXADR, STMN2,
MX1, NRCAM, STC2, SLC67A1, TOX3, DUSP10, LMCD1, DNAJA3, HMGCS1, ADD3, PIEZO2, DLK1, G0S2, IFI44L, DUSP5, DIPK1A, CCNB1IP1, FAM117A, ASNS, PPFIBP2, KCNS3, SLC2A3, CDKN1A, GPRC5B, PARP8,
SHTN1, QDPR, IFIT3, ZIC1, AREG, PMP22, NRN1, ECM1, CXCL12, FMO1, DACT1, FAR2, MARCKS, SGK1, CEMIP, HMGA1, SAT1, GAL, ENOPH1, GADD45A, DSP, MAN1C1, RNF128, SH3BGRL3, MX2,
RPS4Y1, EPCAM, PSMB8, ASS1, ABAT, DMTF1, CYB5R2, S100A14, HERC6, IFITM1, VCAN, COG2, NUAK1, PLPPR4, IRS2, TBC1D31, CHI3L2, OAT, NAV3, PRUNE2, PPP1R15A, FCGBP, RSAD2, HLA-C, SNHG32,
DCLK1, RHOBTB3, HLA-B, GABARAPL1, BCAS1, NDFIP1, GPM6B, SEPTIN4, PGGHG, PDGFRA, INSM1, RETREG1, LCN2, ST18, LY75, PSMB9, MVP, DHDDS, EVI2A, HK2, QPCT, ESRP1, AHR, SNAI2, TYRP1,
S100A7, KLF9, LARP1, SORBS2, SERPINB2, WFDC1, FN1, IFI44, ISG15, COL9A3, PRAME, RNH1, BTF3P11, PBX3, ARHGAP29, SPRED2, MMD, RAP1GAP2, CADM1, UCHL1, GNG11, RECK, SCG5, DHRS2, HSPA2,
KLHL24, BIK, CTNNAL1, OPHN1, PCOLCE, SLC1A1, SSX1, PROM1, HSPA6, SCN3A, ARNT2, FOSB, LIMA1, LYST, SLC16A6, KDM5D, SPARC, HIRA, DAXX, APBA2, NID1, ARHGAP45, ZNF536, TPPP3, GRN,
TEX10, TNFSF4, BTN3A3, ABLIM1, NEAT1, CFD, DCT, CTSA, TAX1BP3, USP18, CPB1, GPC3, FA2H, FTH1, RTN2, PLLP, HILPDA, TDRD7, JUNB, CRISPLD2, LCP1, ZNF165, SERPINA1, CREM, GRB7

Decreased expression (250):
MSLN MYH11 MPZL2 AMIGO2 ASPM ID1 CYRIA LMO3 PLN SMTN CEP55 BCHE NCK1 ESR1 SERPINB3 TBL1X RPIA MECOM KIF20A PRC1 HSPA14 TMEM106C SLC47A1 TSEN2 AKR1C2
PDGFC LSM5 PWP1 BLTP2 ICMT CCNE2 CYP1B1 LIG1 SLPI DLGAP5 KCNN4 MATN2 SLC6A14 ATP2A2 CD9 MPRIP DES PBX1 SIVA1 POLE2 MSL1 AHNAK2 EYA2 ADORA2B LGR4
ANO1 KCNMB1 GTSE1 SFRP1 SYNM DSG3 FZD6 FCGR2B DPYD AKR1C1 IGF1 MGP MCUB SLC26A2 PI3 CHRDL1 NCAPD3 ANPEP TIMM9 SCARA3 MSX1 TRAPPC3 SIX1 SLC2A4RG MEIS1
CIT S100A2 EFEMP1 MMP9 GLB1L2 UPK1B CETN2 TMX4 EPHB2 HPGD RERE IMPA2 SMC1A KIF5B CCL21 DDX42 PLK1 ARG2 TXNDC9 KIF14 GZMA SPAG5 CLPX WT1 PALMD
KIF11 AKAP7 CD48 MICALL1 ELF5 FBN2 FGFBP1 TRPS1 FAM3C PPP1R12A FANCL AKT1 RXRA TPM2 MAD2L1 NOTCH2NLA TRIP13 BMPR1A UAP1 ELP1 HMGB1 NCAPD2 ACOX1 CENPE PTGER3
IL1R1 CAMK1 LTBP2 CDKN3 CDK14 ISOC1 NFATC3 NFIB GALNT3 BCAT2 OXCT1 ITGAV SERPINB4 CAV2 CDK2AP1 VRK1 PID1 TMEM14B ATP9B MNAT1 CGRRF1 TGM2 SHCBP1 MT1E YME1L1
PDLIM5 ST6GAL1 NEK2 CP PIAS3 GPR161 ILK ZNF512B PACSIN3 SCAF4 CRLF1 PLOD2 ACTG2 TGFB1I1 ENO2 CREB3L2 FOLR1 PDLIM7 CLEC10A NKG7 NUP85 PTOV1 KIF23 RCOR1 CELSR1
XIC RPL10 KANK2 HOXA11 GNE BANK1 IPO9 SPC25 IL33 MMP12 TSPAN6 UBR7 DESI1 MIOS RAD51AP1 MDFIC ZNF185 CNN1 NACC2 RBFA USP7 AKR1C3 CCR2 PMEPA1 FAM168B
CDC42EP4 CCNA2 C1QB NOTCH2 LAMB3 C7 CTSB CSRP3 TRMT61B GET1 LSM1 HMGB2 IGFBP1 PTH2R RFC3 TPI1 CYTL1 PRMT1 EMP3 IL18 TNS1 NT5DC2 GABRE CCNB2 MT1M
GINS2 SVIL MUC16 CHD9 XK MKI67 ZNF532 FLOT2 RRAS2 GNG10 UGCG CDC42BPB TLE2 NUP133 ADAMDEC1 SUSD5 EIF3B TNNC1 SLC38A6 ARAP3 PLXNA1 STON1 USP1 IPO5 BARD1
